Gene set: CPC004 VCAP 24H-chlorprothixene hydrochloride-10.0
Species: Homo sapiens
Database: Enrichr library LINCS L1000 Chem Pert
Set type: genes differentially expressed after treatment with a drug or compound
Resource: https://clue.io/

Up-regulated or higher (23):
ADH5 ALG12 ARHGAP28 ARID4B BBS9 BEX4 CA12 CDC25B CDK10 CHMP2B CLPX COPE G6PC2 GMDS HDGFL3 IGF1R ING1 ITGB1BP1 KIF17 MSH6 NOTCH1 NUDT7 PTGDR

Down-regulated or lower (11):
CDKL3, DIMT1, IL16, MYL9, GABBR1, CDC14A, NALF2, RASGRF1, TARBP1, ANKRD2, ADCY2
